# mebeverine-6795

Organism: Homo sapiens
Source: Harmonizome dataset CMAP Signatures of Differentially Expressed Genes for Small Molecules
Set type: small molecule perturbation
Association: gene-small molecule associations by differential expression of gene following small molecule perturbation
Measurement: gene expression by microarray

Increased expression (97):
- ADAM22 (ADAM metallopeptidase domain 22)
- ADARB1 (adenosine deaminase RNA specific B1)
- AKR1C1 (aldo-keto reductase family 1 member C1)
- ARHGAP44 (Rho GTPase activating protein 44)
- ARID1A (AT-rich interaction domain 1A)
- ATF7IP (activating transcription factor 7 interacting protein)
- ATP6V0A2 (ATPase H+ transporting V0 subunit a2)
- C1orf105 (chromosome 1 open reading frame 105)
- CALCOCO1 (calcium binding and coiled-coil domain 1)
- CALD1 (caldesmon 1)
- CASP1 (caspase 1)
- CDK14 (cyclin dependent kinase 14)
- CDKN2D (cyclin dependent kinase inhibitor 2D)
- CHKB (choline kinase beta)
- CLCN6 (Cl-/H+ antiporter 6)
- COL4A1 (collagen type IV alpha 1 chain)
- CROCC (ciliary rootlet coiled-coil, rootletin)
- DAPK2 (death associated protein kinase 2)
- DBN1 (drebrin 1)
- DIMT1 (DIM1 rRNA methyltransferase and ribosome maturation factor)
- DNMT3A (DNA methyltransferase 3 alpha)
- DOCK9 (dedicator of cytokinesis 9)
- DOK1 (docking protein 1)
- DRD2 (dopamine receptor D2)
- DUSP9 (dual specificity phosphatase 9)
- EDEM3 (ER degradation enhancing alpha-mannosidase like protein 3)
- EPS15L1 (epidermal growth factor receptor pathway substrate 15 like 1)
- EWSR1 (EWS RNA binding protein 1)
- FAM174B (family with sequence similarity 174 member B)
- FCMR (Fc mu receptor)
- FLJ22184
- GABRR2 (gamma-aminobutyric acid type A receptor subunit rho2)
- GIMAP6 (GTPase, IMAP family member 6)
- GNAZ (G protein subunit alpha z)
- GPR153 (G protein-coupled receptor 153)
- GPR4 (G protein-coupled receptor 4)
- H2BC17 (H2B clustered histone 17)
- HFE (homeostatic iron regulator)
- HLA-DMB (major histocompatibility complex, class II, DM beta)
- IL6R (interleukin 6 receptor)
- IQCC (IQ motif containing C)
- IRF8 (interferon regulatory factor 8)
- ITGA3 (integrin subunit alpha 3)
- ITGB6 (integrin subunit beta 6)
- KCNG1 (potassium voltage-gated channel modifier subfamily G member 1)
- KIAA0040 (KIAA0040)
- KLHL25 (kelch like family member 25)
- LLPH (LLP homolog, long-term synaptic facilitation factor)
- LMF2 (lipase maturation factor 2)
- MAGEB2 (MAGE family member B2)
- MAGOH2P (mago homolog 2, pseudogene)
- MAP1S (microtubule associated protein 1S)
- MAST4 (microtubule associated serine/threonine kinase family member 4)
- MBNL3 (muscleblind like splicing regulator 3)
- MRC2 (mannose receptor C-type 2)
- MYL10 (myosin light chain 10)
- NLE1 (notchless homolog 1)
- NOD1 (nucleotide binding oligomerization domain containing 1)
- NPTX1 (neuronal pentraxin 1)
- NRSN2 (neurensin 2)
- OBSCN (obscurin, cytoskeletal calmodulin and titin-interacting RhoGEF)
- PCDHA9 (protocadherin alpha 9)
- PGAP1 (post-GPI attachment to proteins inositol deacylase 1)
- PLIN2 (perilipin 2)
- PLK3 (polo like kinase 3)
- PPARD (peroxisome proliferator activated receptor delta)
- PSD3 (pleckstrin and Sec7 domain containing 3)
- RELB (RELB proto-oncogene, NF-kB subunit)
- RERE (arginine-glutamic acid dipeptide repeats)
- RUSC2 (RUN and SH3 domain containing 2)
- SCAND2P (SCAN domain containing 2 pseudogene)
- SERPINA7 (serpin family A member 7)
- SLC14A2 (solute carrier family 14 member 2)
- SLC48A1 (solute carrier family 48 member 1)
- SLC9A7 (solute carrier family 9 member A7)
- SMARCD1 (SWI/SNF related BAF chromatin remodeling complex subunit D1)
- SMIM14 (small integral membrane protein 14)
- SPAG8 (sperm associated antigen 8)
- SPTAN1 (spectrin alpha, non-erythrocytic 1)
- STAT2 (signal transducer and activator of transcription 2)
- STAT6 (signal transducer and activator of transcription 6)
- TAPBP (TAP binding protein)
- TGFBR3 (transforming growth factor beta receptor 3)
- THBS1 (thrombospondin 1)
- TNFAIP2 (TNF alpha induced protein 2)
- TNFRSF25 (TNF receptor superfamily member 25)
- TPM3 (tropomyosin 3)
- UBA7 (ubiquitin like modifier activating enzyme 7)
- UBOX5 (U-box domain containing 5)
- UPK3B (uroplakin 3B)
- USP20 (ubiquitin specific peptidase 20)
- VNN2 (vanin 2)
- WNT10B (Wnt family member 10B)
- XYLB (xylulokinase)
- YOD1 (YOD1 deubiquitinase)
- ZBED1 (zinc finger BED-type containing 1)
- ZNF280B (zinc finger protein 280B)

Decreased expression (95):
- ACSF2 (acyl-CoA synthetase family member 2)
- ADPRM (ADP-ribose/CDP-alcohol diphosphatase, manganese dependent)
- AKAP12 (A-kinase anchoring protein 12)
- ARID3B (AT-rich interaction domain 3B)
- ASPHD1 (aspartate beta-hydroxylase domain containing 1)
- B9D2 (B9 domain containing 2)
- BGLAP (bone gamma-carboxyglutamate protein)
- CBR4 (carbonyl reductase 4)
- CBX8 (chromobox 8)
- CCDC88C (coiled-coil and HOOK domain protein 88C)
- CCNE1 (cyclin E1)
- CEP97 (centrosomal protein 97)
- CORO7 (coronin 7)
- CYP26A1 (cytochrome P450 family 26 subfamily A member 1)
- DGAT1 (diacylglycerol O-acyltransferase 1)
- DUSP5 (dual specificity phosphatase 5)
- EAF2 (ELL associated factor 2)
- EHMT1 (euchromatic histone lysine methyltransferase 1)
- ENTPD7 (ectonucleoside triphosphate diphosphohydrolase 7)
- FAAH (fatty acid amide hydrolase)
- FAM30A (family with sequence similarity 30 member A)
- FBXO31 (F-box protein 31)
- FIP1L1 (factor interacting with PAPOLA and CPSF1)
- FRS2 (fibroblast growth factor receptor substrate 2)
- GAMT (guanidinoacetate N-methyltransferase)
- GAREM1 (GRB2 associated regulator of MAPK1 subtype 1)
- GNA13 (G protein subunit alpha 13)
- GNL1 (G protein nucleolar 1)
- GPR27 (G protein-coupled receptor 27)
- GPX2 (glutathione peroxidase 2)
- GSTM2 (glutathione S-transferase mu 2)
- H2AC14 (H2A clustered histone 14)
- H2AC18 (H2A clustered histone 18)
- H2AC8 (H2A clustered histone 8)
- HDAC7 (histone deacetylase 7)
- HSD17B1 (hydroxysteroid 17-beta dehydrogenase 1)
- HTRA1 (HtrA serine peptidase 1)
- IFI6 (interferon alpha inducible protein 6)
- IRAK4 (interleukin 1 receptor associated kinase 4)
- KDM8 (lysine demethylase 8 (putative))
- LGALS3BP (galectin 3 binding protein)
- LGALS4 (galectin 4)
- LIF (LIF interleukin 6 family cytokine)
- LY6E (lymphocyte antigen 6 family member E)
- LZTR1 (leucine zipper like post translational regulator 1)
- MAGOHB (mago homolog B, exon junction complex subunit)
- MAPKBP1 (mitogen-activated protein kinase binding protein 1)
- MC1R (melanocortin 1 receptor)
- MFAP2 (microfibril associated protein 2)
- MINDY3 (MINDY lysine 48 deubiquitinase 3)
- MMP9 (matrix metallopeptidase 9)
- MRPL44 (mitochondrial ribosomal protein L44)
- MVP (major vault protein)
- NDE1 (nudE neurodevelopment protein 1)
- NFKBIB (NFKB inhibitor beta)
- NIPAL2 (NIPA like domain containing 2)
- NNAT (neuronatin)
- PAQR6 (progestin and adipoQ receptor family member 6)
- PARP12 (poly(ADP-ribose) polymerase family member 12)
- PCDH12 (protocadherin 12)
- PCOTH (prostate and testis expressed opposite C1QTNF9B and MIPEP)
- PGP (phosphoglycolate phosphatase)
- PIM2 (Pim-2 proto-oncogene, serine/threonine kinase)
- PLXNA3 (plexin A3)
- PMP22 (peripheral myelin protein 22)
- PPP4R3B (protein phosphatase 4 regulatory subunit 3B)
- PPT2 (palmitoyl-protein thioesterase 2)
- PRODH (proline dehydrogenase 1)
- R3HCC1L (R3H domain and coiled-coil containing 1 like)
- RAB23 (RAB23, member RAS oncogene family)
- RASAL1 (RAS protein activator like 1)
- RCN1 (reticulocalbin 1)
- RGS2 (regulator of G protein signaling 2)
- RHBDF2 (rhomboid 5 homolog 2)
- SLC26A2 (solute carrier family 26 member 2)
- SMPD2 (sphingomyelin phosphodiesterase 2)
- SPRR2B (small proline rich protein 2B)
- STARD5 (StAR related lipid transfer domain containing 5)
- TAF15 (TATA-box binding protein associated factor 15)
- TCTN2 (tectonic family member 2)
- TFPI2 (tissue factor pathway inhibitor 2)
- TINF2 (TERF1 interacting nuclear factor 2)
- TMEM209 (transmembrane protein 209)
- TNFSF9 (TNF superfamily member 9)
- TRAIP (TRAF interacting protein)
- TSPAN14 (tetraspanin 14)
- TXNL4B (thioredoxin like 4B)
- UBQLN4 (ubiquilin 4)
- URB2 (URB2 ribosome biogenesis homolog)
- VCPIP1 (valosin containing protein interacting protein 1)
- WDR91 (WD repeat domain 91)
- YY2 (YY2 transcription factor)
- ZNF227 (zinc finger protein 227)
- ZNF239 (zinc finger protein 239)
- ZNF286A (zinc finger protein 286A)
